# BRD-K82194980

Organism: Homo sapiens
Source: Harmonizome dataset LINCS L1000 CMAP Chemical Perturbation Consensus Signatures
Set type: small molecule perturbation
Association: gene-small molecule associations by differential expression of gene following small molecule perturbation
Measurement: gene expression by L1000 assay

Increased expression (248):
CCNO, GPD2, RPA2, SNX13, KIF25, TPD52L1, STX4, PLP2, NRG2, OMG, MT3, COX6A2, TMEM231, PEX11A, VPS13D, PSMB1, TMEM9B, POM121L9P, PSMC6, NCOA4, IFT56, ARNT2, COL4A3, MAP3K5, CAPZA2,
RNF141, TCIRG1, NIPSNAP2, NQO1, TALDO1, SNF8, HS3ST1, HCP5, PMP2, GRAMD2B, RPGRIP1L, SEC24B, IRAK4, LTF, ERMAP, EHF, LRRC1, SMARCA5, DUSP14, TJP3, PCID2, DNMT1, FBXO40, TSGA10, IFT70A,
CDC5L, FRMD4A, ELP3, UTY, FAT1, POU4F1, PDCD6, LRBA, NAE1, CBY1, ALDH5A1, CDK20, WTAP, LARP7, RND2, HSBP1, HLCS, SMARCD3, UEVLD, ETF1, CRYZL1, NFIX, EIF4A3, DYNLT1, MGST2,
MAPT, GATD3, PDK4, ZNF14, SKAP2, CCR5, COQ3, MYOM1, ZNF273, VPS26C, PHEX, GSTT2, GK3, SLC25A20, ATP6V1F, APH1B, ILK, PIR, CR2, DDX52, BIRC3, LINC01565, CASQ1, BIRC5, RANBP17,
SLC22A5, CIB1, ARF5, PACRG, TAF15, MTCH2, GGA2, BARX2, ZNF226, ZNF415, ZNF136, DEK, RHEBP1, NDP, DENND2B, RCAN1, PSMB4, BMPR1B, MECR, CORO1C, ADAT1, ACSF2, MARCHF6, PTP4A1, PEX16,
RAD23B, ATP6V1H, PSMD13, GOLGA2P5, PSMA1, PSMB10, ZNF528, CIAO2B, SV2A, MS4A5, MICALL2, INSL4, IRF5, NEK11, OAZ3, FUS, TRAPPC2L, ADCY2, EFNA3, CNKSR1, LGALS9, DNAH7, CNGB3, BBOF1, LCMT1,
NAPG, SLC5A7, POLR1C, PHKA1, PSMA4, JMJD7, CDK3, ILF2, ANKHD1, LHFPL2, SLC14A1, SRSF3, VIPR2, CPD, TTLL3, GABPA, CXCR3, MYBPC1, TTC12, MAPKAP1, IFNB1, OSGIN2, EFHC1, SCUBE2, EEF1A1,
VPS45, SLN, SLC30A9, GRIA2, KAT8, CTPS2, LAMA1, SMARCD2, CCT8, GDI2, COPS6, EXT2, LTBP1, SDHC, CYBRD1, MAX, ZDHHC4, ACADVL, MXD3, BZW1, SEMA5A, TMED1, FKBP10, MANBA, OAZ2,
TWSG1, TFRC, H3-3B, RIBC2, PHF11, HMGN1, ZNF442, EFHC2, PSMA6, TMOD3, PPP1R13L, RARRES1, ZNHIT3, TMEM242, CKMT2, HSDL2, ULBP1, BET1L, YWHAZ, HLA-DMB, ELOVL1, LAGE3, ASPH, PLA1A, TXNRD3,
SNED1, SH3BGR, PIERCE1, SDHA, PGD, CXCR6, ADAM28, PPP1R2, SIRPG, DNAAF1, FGF5, IKBKB, CA9, UBXN4, ASCL1, PATJ, ABCB7, CRB1, CENPX, MRS2, HEMK1, CCL8, EGLN3

Decreased expression (217):
RNF44, CRHBP, PTPRD, DUSP7, ZBTB7A, HYAL1, GMEB2, TEK, AKR1D1, TNFRSF17, GRB10, GRK5, HSPA1A, RGS19, FKBP11, PIPOX, GLYAT, PRDM14, ERC1, MZB1, TMEM184B, LDB2, TTR, PNPLA3, KDR,
HAO2, SLC17A1, PAH, TEX14, TRIB3, THPO, IL17RA, IL1RAPL1, CDC42BPA, DCC, SULT1C2, KLF7, CLDN6, UGT2A3, CAMKK2, NOP2, KLF13, BASP1, RHOBTB1, TLE1, KL, FMNL1, LILRA2, ICAM2, F10,
POLG2, ARFGEF2, CELF2, ZNF444, GALNT6, REXO2, BAG3, SPON2, ABL1, PRDM4, CYSLTR1, ALDH8A1, FAM193A, BHMT2, CALHM2, ARSA, CYP2C9, OTOR, DRD4, RNPS1, SLC43A1, TRPV5, NAA60, CRX, PDE4C,
P3H1, CCDC88C, BHMT, FCGR3B, NIBAN1, SLCO4C1, TTI1, PPP1R16B, SLC22A13, F2R, MFHAS1, ZIC3, AFF2, CRTC1, CAVIN3, EDNRB, GLYR1, MOGS, RAB11FIP5, ZBTB38, FBXL14, ABLIM1, CHRM3, PROC, SPINK2,
C11orf24, PPY, GRAMD4, SRPRA, SYN3, CDC42EP1, MKNK2, TMEFF1, ISCU, SCARF1, KIAA0408, SYNGR1, ART4, ZBED4, MATN3, NACA4P, FLT1, FXYD6, JRKL, KCNMB4, SLC75A1, NID1, EDIL3, NVL, CALCA,
F2RL1, NPHS2, GNB1, MFNG, ADGRL2, SVIL, AASS, CDH5, ARSL, PROZ, ZNF574, AFM, EHHADH, CXXC1, LIPC, SHOX2, GID4, F12, MAPK7, MMP2, TMEM39B, NAT8B, PIGG, SERPINH1, PHF24,
PRKX, FZD4, ATF2, MYOG, CCDC51, XPNPEP2, RCVRN, TXNL4B, CLDN16, SLC2A2, ZNF154, RPAP1, CD93, PHF20, IGFALS, IRAK3, PGF, TRPM3, PDIA2, POLR3G, PMFBP1, HYOU1, SPATS2L, DDN, FGF13,
RAPGEF5, FXR2, BLK, CREB3L1, SMIM7, APOA2, RNF4, DAZL, TRIM8, NHLH1, ETV4, NECAB2, NR1I2, ZNF8, PTPN11, ADAM2, OGDHL, CDH4, DAB1, TASL, PUM3, CIC, CYTH4, ASPN, CHML,
OLFML2A, HHLA1, GATA6, JUP, ZNF271P, ZNF780B, SPEN, PLXNC1, CTBP1, KHDRBS3, FUBP3, SLC17A9, SOD3, MAP3K11, RAD17, RAVER2, SOCS2
